# Fracture of femur C0015802 rat GSE1685 sample 240

Organism: Rattus norvegicus
Source: Enrichr library Disease Perturbations from GEO
Set type: genes differentially expressed in disease samples or models against controls
Resource: http://www.ncbi.nlm.nih.gov/geo/

Up-regulated or higher (432):
Rrad Emp1 Mllt10 Sparc Slc35b1 Serping1 Eif2b2 Rpl18 Myadm Pdia6 Ctbp1 Rpl23a-ps20 Akr1a1 Rnh1 Serpine1 Rab11fip3 Ctsh Rpl11 RT1-T24-4 Cd74 Psme1 Fn1 Mt1a Taldo1 Gaa
Gabarap Ptprs RT1-Db1 Pls3 Pcolce Tmed2 Mmp12 Rpl15 Morf4l2 Metap2 LOC100363434 Srsf5 Cct3 Psma7 Ldha Pcna Arsb Psmb4 Slc12a7 Aprt Cpa3 Zfand6 Anxa2 LOC100364212 Nfkbia
Sdcbp Txnrd1 Rpl10a Rps25 Hnrnpu Atp1b3 Apoe Rpl27 Rps18 Hmgb1-ps33 Rps7 Csrp3 Nfkb1 Fabp5 Psmd11 Hnrnpf Atp6v0c P4hb Coro1a Tubb5 Eif4h Naca Mt2 Myf6 Crlf2
Rps3 Rpl36al1 Metrnl Eif4g2 Atp5f1a Cma1 Rps6 Cst3 Tpst2 Mrfap1 Calm1 Vim Ibsp Pdlim3 Cd151 Rpl18a Hnrnpk Igh-6 Hspb1 Rpl23 LOC100366233 G6pd Stk10 Papss1 Tpsb2
Pfn1 LOC100361879 Psma3 Itm2b Btg1 Actb Eef1g RT1-A Vmp1 Mt3 LOC499182 Rps9 Rps14 Atp6v1f Cbfb Fcgrt Gnb2 Cmtm6 Egr1 Hspa8 Rps12 Serpine2 Rps5 Pkm Np4
Bax Rpl36 Tuba1c Gas5 Akt1 Col1a2 Phb2 Acp5 Tns3 Arpc1b Ctsl Ssr3 Hmgb2l2 Nedd8 Dynlrb1 Gdi1 Tnnc2 Eif4ebp1 Hsp90b1 Hspd1 Rpl19 Rps27l Flnc Map1lc3b Sdha
Arf6 Hspa5 Wdfy3 Rps15 Rpl6 H2az2 Tomm20 Rps26 Rpl13a Id3 Snrpel1 Gnai2 Mgst2 Bsg Eif4a2 Fstl1 Arf1 Ankrd1 Tuba1b Il4r Rpl9 Gpx3 Myl12b RT1-CE16 Arf4
Ppp2r1a Rps10 Myl12a Rpl8l1 Capns1 Tp53 Bglap Pttg1ip Tmem59 Col5a1 Col2a1 Srpx Nsfl1c RGD1564318 Slc29a1 Hnrnpab LOC100362049 Higd2a Tmbim6 Capg Oaz1 Rpl12l2 Tmsb10 C1r Top2a
Prdx1 Polr2g Atp5f1b Ppp2r5a Cox6a1 Ptma HNRNPA3-PS1 LOC100363671 Rpn2 Rpl5 Rack1 Hsp90ab1 Col1a1 Cd81 Rabggtb Trim63 LOC100362110 Crtap Ubxn1 Timp2 Myl6 Tnnt3 LOC683399 Nucb1 Ctss
S100a4 LOC100233206 Ifitm3 Tpm1 Mcm7 Rpl37 Rps24l7 Tsc22d1 Slc6a8 Ckm Psma6 RT1-CE12 Gnas Rplp0 Cox8a Dynll1 Cd24 Rps27a Hnrnpa2b1 P4ha1 Stmn1 Col3a1 Myh6 Serinc1 Mgp
Pth1r Rpl17 Rpsa Rplp2 Pitpna Man2b1 RGD1562409 Ccl2 Rpl12 Cd48 Dcn Ywhaz Lyz2 Cyba Fth1 Plod2 Rps4x Cstb Tspan3 Fkbp11 Cpe Gusb Pygm Tpsab1 Timp1
Actg1 Sdc2 Rpl4 Copz1 Rps16 LOC499355 Psap Anapc5 Crp Rpl8 Tomm6 Gapdh Rps19 Rpl31 RT1-Ba Gns Elob Rps3a Myl6b Tmed10 Mgst1 Ctsb Cpsf4 Uba52 Cd9
Rpl7a Arf5 Itgb1 B2m Eef1a1 Srsf11 Rpl14 Mprip Rpl22 Rpl3 RT1-A2 Nxf1 Serpinh1 Tcn2 Ptp4a1 Mif Sparcl1 Ddx39b Cpz Hnrnpa3 Rpl24 Slc25a5 Col5a2 Hspe1 Rps11
Zfp36l1 Cltc Slc25a17 Rpl17-ps1 Slfn2 Ppia Spp1 Cd200 Gstp1 Crip2 Pgk1 Cd63 Calr Hdlbp Hmgb2 Cfd RT1-Da Atp6ap1 Lrrc59 Ywhab H2az1 Npm1 Eno1 Tufm Rpl35
Tubb4b Slc25a3 Fau Eif3d Rpl26 Pmepa1 Hgs Rps2 Eef2 Ahnak Cxcl14 Grn Atp2a1 Txnip Atp5mc2 Kiaa0040 Gas6 Mmp9 Rpl10 Mdh2 Mybpc2 Rpl41 Mmp13 LOC366772 Rpl27a
LOC361942 Lipa Rps21 Dab2 Aldoa Paics Myh4 Cxxc5 Atp1a1 Vcp Eif2b4 Litaf Mcpt8l3 Rps17 Nupr1 Rps23 Rpl19l4 Ywhag LOC687048 Macroh2a1 Huwe1 Psmb5 Fat1 Calm2 Dad1
Ndufc2 Xdh Vps4a Dpp3 Rpl28 Hsp90aa1 Pgam1 Rps8 Ckb Clu Eif3b Rbbp7 Slc25a4 Cdk4 Ddx39a Fgfr1 Nme2 Plin2 Ddx3x Pvalb Nphp1 Alpl Mycbp2 Calu Rpl29
Lgals3 LOC100361259 Mcpt1 Atp6v1a Rpl32l3 Bgn Ctsk

Down-regulated or lower (167):
Rps2-ps1, Acaa2, Cd36l1, Myl4, Rara, Got1, Actc1, Cox6a2, Ndufb3, Cd52, C7h22orf23, Gpt, Scn1b, Myh7, LOC501503, Igfbp6, Ndufc1, Eef1a2, mt-Atp6, Atp5pf, Acan, Hspb6, Myl3, Alox15, mt-Nd4,
Ptgir, Ginm1, Dapk2, Ybx3, LOC257642, Cpt1b, Gclm, Bnip3l, Slc2a4, Ceacam4, Snca, Glul, Fn3k, Dnaja4, Slc4a1, Atp5mc1, Pfkm, mt-Co1, S100a9, Hbb-b1, Pygl, Ndufb10, Aspn, Ndufb2, Ckmt2,
Septin5, Esm1, mt-Nd1, Rsad2, mt-Co3, Furin, Myl2, Ndufb9, Fabp3, Cox8b, Cox5a, Gabarapl2, Snrnp70, Zfp106, Ppp1r1a, Cox5b, Myh3, Ndufa8, Tpt1, Pkia, mt-Cytb, Ndufa9, Kctd13, Ca3, Gch1,
Atp5f1e, Ncoa4, Ndufv2, Tpi1, Tle5, mt-Nd5, Prdx2, Atp2a2, Ndufa5, Ldb3, Tnni1, Cdc42bpb, Klk1, Lypd8l1, Pdk2, Padi4, Atp5f1c, Defa5, Cox7a2, Mylk2, Myl1, Pgam2, Pomp, Rps29, Flot2,
Gata1, Alas2, Aqp1, Tcap, S100a8, Kcnj11, Nrgn, Ndrg2, Epn1, Apoa4, Gstm2, Actn2, Epb41, Ndufab1, Hmga1, Hbbl1, Aldh1a1, Neb, Stmp1, Pabpc4, Ybx1, Emb, Lgals9, Gstk1, Cd59b,
Ndufb8, Fis1, Cox4i2, F2r, Hagh, Cryab, Bin1, Rcn3, mt-Nd2, Cycs, Myh2, Gpx1, Ubb, HBA1, Col12a1, Cacna2d1, Cox6b1, Ndufb6, Stmn4, Prg2, Mdh1, Hba-a3, Ndufs7, Thy1,
Csrp2, Capn6, Mybpc1, Mpc1, Cdc25b, Ratnp-3b, Myh1, Ndufa6, mt-Co2, Itga2b, Cat, Ptn, Acadm, Cfl1, Ldhb, Rhd, Mgst3, Ucp2

Study: GSE1685
